Organism: Mus musculus
Source: Enrichr library HDSigDB Mouse 2021
Set type: gene signatures collected for Huntington's disease research
Resource: https://www.hdinhd.org/

Genes (34):
- Adcy1 (adenylate cyclase 1)
- C1qtnf4 (C1q and tumor necrosis factor related protein 4)
- Cacna1c (calcium channel, voltage-dependent, L type, alpha 1C subunit)
- Ccdc136 (coiled-coil domain containing 136)
- Ccdc141 (coiled-coil domain containing 141)
- Cct3 (chaperonin containing TCP1 subunit 3)
- Enah (ENAH actin regulator)
- Fam163b (family with sequence similarity 163, member B)
- Fgfr1 (fibroblast growth factor receptor 1)
- Fgfr1op2 (FGFR1 oncogene partner 2)
- Gng13 (guanine nucleotide binding protein (G protein), gamma 13)
- Imp3 (IMP3, U3 small nucleolar ribonucleoprotein)
- Inpp5e (inositol polyphosphate-5-phosphatase E)
- Lin7b (lin-7 homolog B, crumbs cell polarity complex component)
- Lrp6 (low density lipoprotein receptor-related protein 6)
- Micos10 (mitochondrial contact site and cristae organizing system subunit 10)
- Ntn1 (netrin 1)
- Nvl (nuclear VCP-like)
- Pcdhgb6 (protocadherin gamma subfamily B, 6)
- Pde4dip (phosphodiesterase 4D interacting protein (myomegalin))
- Pttg1 (pituitary tumor-transforming gene 1)
- Rplp2-ps1 (ribosomal protein lateral stalk subunit P2, pseudogene 1)
- Rps2 (ribosomal protein S2)
- Sass6 (SAS-6 centriolar assembly protein)
- Septin5 (septin 5)
- Shox2 (SHOX homeobox 2)
- Smim10l1 (small integral membrane protein 10 like 1)
- Snx33 (sorting nexin 33)
- Stx1a (syntaxin 1A (brain))
- Tcp11 (t-complex protein 11)
- Thsd7a (thrombospondin, type I, domain containing 7A)
- Tmem127 (transmembrane protein 127)
- Ube2h (ubiquitin-conjugating enzyme E2H)
- Uhmk1 (U2AF homology motif (UHM) kinase 1)

Gene set: Genes Changed In Corpus Callosum Of BN Vs WT Mice PMID31015293
Study: PMID:31015293
